Organism: Homo sapiens
Source: Harmonizome dataset LINCS L1000 CMAP CRISPR Knockout Consensus Signatures
Set type: gene perturbation
Association: gene-gene associations by differential expression of gene A following perturbation of gene B
Measurement: gene expression by L1000 assay

Increased expression (249):
AKR7A2, RPS4Y1, LCN2, RAMP1, SPON2, DEGS1, AKR7A3, BIN1, CYP1B1, DPEP1, PROM1, KCNJ16, FXYD2, BGN, MXRA7, LGALS1, CEBPA, DNMT3A, EMP3, CYBA, HIP1R, ELK3, SRGN, SPOCK1, MMP7,
FGFR3, NBL1, MT1X, ARPC4, FADS1, ICAM2, ALDH4A1, DPP4, TPSAB1, LTBP2, XYLT1, TMT1A, TGFBI, MDK, BBLN, PGLS, CXCL14, SERPINB6, ISYNA1, ELN, HMGCS1, EIF1AY, TECR, TRIM8, DGKZ,
ANXA4, METRN, EFHD2, LAMB1, REG1A, MT1H, G0S2, FLNC, SORBS3, KDM5D, PLEKHA5, SDC1, ARPC1B, TSPO, OLFM4, XPNPEP1, SEMA5A, TTC38, SRPX, GSDME, TSPAN4, TIMM22, GLB1L2, CYP51A1, ATP5F1D,
IPO13, DACH1, SCAMP4, ECM1, IGFBP4, PLK1, JCHAIN, LOXL2, SLC3A1, CCL21, TGFB1I1, NID2, INTS1, PCYT2, IDH2, PKN1, HTRA1, FSCN1, OSBPL8, MARCKSL1, FASN, CLIP2, PDZK1IP1, SCAND1, TSPYL5,
NOSIP, NSMF, REG1B, GGT1, VCAN, CTSD, APRT, SMTN, ACAN, MICAL1, SMYD3, TWF2, SLC4A2, VEGFB, COL6A2, TGFB1, MGLL, TRPM4, TNFSF13, MAZ, SLC25A1, COL9A2, PTP4A2, ZBTB20, DBN1,
SIGIRR, ZCCHC24, TM7SF2, MT1G, NOTCH1, TNFRSF14, PEPD, COMP, DHCR24, ZGPAT, CD320, RAI14, PRKCA, PKM, DCXR, PFKL, PLEC, MAD1L1, ZNF329, EMILIN1, NELFB, SLC75A1, FBLN1, MED16, GPX1,
STK11, AQP3, GLOD4, PCOLCE, QPRT, PLXNB2, UROD, COPG1, QSOX1, CIB1, PNKP, TGM2, REX1BD, TNNT1, EVA1B, UCP2, SIPA1, DVL1, VARS1, CFP, ANXA6, NNMT, SIDT2, GALNT11, NXN,
PPDPF, FARP1, GCHFR, UBXN1, NDUFS8, PCCA, ASS1, MT1F, AP2A2, ASMTL, CRISPLD2, SPINK1, RCAN1, MT1E, SFXN3, TXLNA, JAG2, ERCC2, UGCG, ZBTB18, ABCA7, PPP1R1A, MAGED1, PIEZO1, CLEC11A,
DPYSL2, P3H4, CCDC92, SERPINF1, RANGAP1, COX7A1, MT1HL1, RCAN3, PTOV1, GDF15, LSM4, ATP5F1E, FAM171A1, PDGFRA, MVD, PRKCZ, WDR13, SPINT1, EPHB2, GLS, ARHGEF1, THOC6, TIMP4, NEFH, PDE4A,
SLC25A11, LRP3, TUBA1A, MICALL2, EML3, PRR5, LOXL1, ABHD2, DES, HS3ST2, LPGAT1, NETO2, KCNQ1, ASRGL1, TBC1D16, FOXJ1, LTBP4, LBH, EEF1A2, NT5E, CTSW, LDLRAD4, PDLIM2, PBLD

Decreased expression (250):
CA2, CXCL10, HACD3, SRSF1, IFI27, GAPDH, RGCC, CXCL11, EXOC5, IFI44L, CLEC2B, XIC, CXCL9, GNA13, ABLIM1, CLDND1, GLUL, HSP90AA1, SLC16A1, IFIT1, GBP2, ELL2, SCARB2, GBP1, BEX1,
MCL1, EIF4G1, TM9SF3, GPR37, CXADR, SCAMP1, ANXA1, TMEM230, GAB2, ATG5, ATP6V1C1, PMAIP1, CEACAM1, PRNP, CD164, CANX, CCL14, ANXA3, RDX, ATF3, MYOF, TRAM1, DNAJA1, RPRD1A, BTG3,
AGPS, TAF9B, GASK1B, DAZAP2, PEA15, COMMD10, CAV1, ME2, CADM1, YIPF5, CTTN, NMD3, HSPD1, MAP7, TMOD3, MARCHF7, COL4A5, LMAN1, PTGER4, MNDA, RAD23B, TENT5A, IFI44, UBE2H, RNFT1,
IFI16, NCK1, KLF5, ZFAND5, IVNS1ABP, PSMA3, EIF5, CSRP3, COG5, ABHD17B, ADM, REEP5, CLCA4, ATAD2, KLF6, SNAPC3, CHEK1, CAV2, OAS2, ITGA6, NNT, SELE, SHTN1, YIPF6, ITPR1,
CD59, B3GNT2, ADAM10, AUTS2, ZNF207, HIPK3, GCH1, NUDT21, PDE4B, SELENOT, MRPL42, RSAD2, MRPS28, MAGEA4, CD163, RTP4, RPL10, GTF2I, MAN2A1, SLC2A3, EGR2, ACTB, ETS1, CD40, GATA6,
MED6, DLG1, ARPP19, KIF5C, CCT5, COL15A1, HSPE1, AIM2, GNAI3, ESRP1, FGF13, STOM, PPP2CB, ADPRM, SOX17, CLU, ENSA, PNN, FRS2, KLF4, RNF14, TRIM22, APOBEC3A, TFAP2C, LAMP3,
KPNA4, ELAVL1, RHOA, VLDLR, MLLT10, KCNJ2, RALB, ADAMDEC1, MARCKS, PCLAF, DRC9, TFDP1, DCTN4, RAB1A, SPTSSA, SGPP1, GHITM, EML4, HPGD, ASAP1, MAGEA3, RNF146, FADD, TGFBR2, POLR2K,
SPRR3, COPA, FBN1, MCM2, CHMP5, MAP3K2, SLC38A2, PALS1, POLG2, ESR1, ZWILCH, ARHGEF3, PAICS, UBR5, GDE1, AP1S2, YAP1, CPE, IDH3A, CAPRIN1, PSMA1, CHM, ACKR3, USP34, SMAD4,
CLEC2D, FABP4, ENTPD1, ATP5F1C, MAGOH, TANK, NBPF10, CYB5R4, TARBP1, TPD52, CITED2, SS18, TPD52L1, DLD, RHOH, AZIN1, MS4A3, SRSF5, RIDA, MRPL39, HSP90AB1, PLP1, GABPA, MAGEA12, ID2,
DBT, HDGFL3, ZMYND11, GABRE, SET, C1QA, POPDC3, HSPA5, CXCR4, AKR1B10, SELENOP, UBA6, ZBTB35, RCN2, MED1, LCP2, TPM4, GPM6B, GPD2, EGR1, PRKCH, NFYA, RAB3GAP2, TOX, FXYD3

Gene list: SDF2
stromal cell-derived factor 2. The protein encoded by this gene is believed to be a secretory protein. It has regions of similarity to hydrophilic segments of yeast mannosyltransferases. Its expression is ubiquitous and the gene appears to be relatively conserved among mammals. Alternate splicing results in both coding and non-coding variants. A pseudogene of this gene is located on chromosome 15. [provided by RefSeq, Dec 2011] (NCBI Entrez Gene Database, 6388)
Link: https://ncbi.nlm.nih.gov/gene/6388
